# dicoumarol-3423

Organism: Homo sapiens
Source: Harmonizome dataset CMAP Signatures of Differentially Expressed Genes for Small Molecules
Set type: small molecule perturbation
Association: gene-small molecule associations by differential expression of gene following small molecule perturbation
Measurement: gene expression by microarray

Increased expression (99):
ABR, ADAP1, AKAP8L, AKT2, ARTN, ASPH, ATP2A3, BIRC7, BPGM, BTRC, C11orf21, CACNA1H, CAMK2B, CAVIN1, CCNO, CD22, CD44, CDC14B, CDK19, CENPO, CHRNB1, CNOT9, COL7A1, COMT, CYP26B1,
DMPK, DOCK6, DPYSL4, DSTYK, DUSP4, ENPEP, EPOR, ESR2, FAXDC2, FHL1, FKBP5, FSCN1, GAMT, HBEGF, HDAC7, IDI2-AS1, IGFBP5, IL22, IQCE, KANSL1L, KATNB1, KCNN1, LPCAT4, MAP4K2, MASP2,
MDM2, MED25, MST1L, MUC1, MYL4, NCBP1, NEDD4L, NMT1, NR3C1, OPTN, PACS1, PCDHA6, PCDHB13, PICALM, PITX1, PLCB3, PLEKHH3, PPIL2, PPP2R3A, PRDM2, PTCRA, RAB3IL1, RAD51, RARA, RASAL2,
RGS12, RGS14, RNF6, RPL10L, SCAF4, SCML2, SHANK2, SIN3B, SLC35E2A, SLC7A1, SLC7A2, SPINK4, SPTBN1, STX5, TAFAZZIN, TCF3, TNS1, ZBTB6, ZIC3, ZKSCAN3, ZNF16, ZNF253, ZNF3, ZNF589

Decreased expression (100):
ACTR3B, ACVR2B, AP1S1, ARHGAP10, ATP13A2, ATP8B1, ATP8B2, BAHD1, BBS10, BCORL1, BFSP1, CAPG, CAPN1, CARMIL1, CDK5RAP2, CENPT, CHKB, CHST10, CHST7, CIC, CIT, CWF19L1, EPB41L5, EPHA4, GMEB1,
GSTT1, GTPBP2, H2BC4, HIRA, HTT, IL15RA, IL4R, IMPDH1, INPP5E, IRF6, ITGA5, KDM5C, KIF18A, LDAF1, LINC00339, LRCH1, LRRC61, LYPLA2P1, LZTR1, MANBA, MAP3K2, MAP3K6, MAPK12, MCOLN3, MFSD11,
MGC12488, NBEAL2, NEAT1, NT5DC3, OTUD3, P2RX5, PARP12, PARP16, PC, PHLPP1, PLA2G3, PRRG2, RASSF1, RFNG, RHPN1-AS1, RPGR, SCAMP5, SEC61A2, SEMA4D, SETD1B, SIRT6, SKA1, SLC12A7, SLC35C1, SLC38A12,
SLC68A1, SNHG3, SOWAHC, SRGAP2, STAG3L1, SUSD6, TEAD3, TMEM132A, TMUB2, TNIP1, TNKS2, TRAIP, TRAPPC14, TRIM66, TTBK2, WDR4, XK, ZCWPW1, ZNF141, ZNF324, ZNF652, ZNF696, ZNF721, ZNF862, ZSCAN31
